Organism: Mus musculus
Source: Enrichr library Gene Perturbations from GEO
Set type: genes differentially expressed after knockdown, knockout, mutation or overexpression of the named gene
Resource: http://www.ncbi.nlm.nih.gov/geo/

Up-regulated or higher (257):
Actg1, Actn4, Adipor2, Ak4, Akr1b1, Akr1c18, Alcam, Aldoa, Ampd3, Ankrd1, Anln, Ano1, Anp32a, Anxa2, Anxa3, Anxa5, Atp5f1a, Basp1, Bhlhe40, Bnip3, Bnip3l, Bub1, Cadm1, Calm1, Cavin3,
Ccn1, Ccn2, Ccna2, Ccnb2, Ccnd1, Cd24a, Cd34, Cd44, Cdc42, Cdh2, Cfl1, Chst15, Ckb, Clip3, Cltc, Cnn2, Col1a1, Col8a1, Cox11, Cse1l, Ctnnb1, Ctsc, Ctsl, Ctsz, Cxadr,
Cyfip1, Cyfip2, Cystm1, Dbn1, Dcn, Ddah1, Dhrs1, Dpagt1, Dpy19l1, Dpysl3, Dusp1, Ect2, Efnb2, Egln3, Eif4a1, Eif5a, Emp1, Emp2, Emp3, Eno1, Eno1b, Eno3, Erc2, Ergic1, Ero1a,
Errfi1, Ezr, F2r, Fads3, Farp1, Fblim1, Fem1b, Fhl1, Flna, Flnc, Flt1, Foxf1, Foxg1, Fxyd5, Gapdh, Gm10481, Gm10653, Gm12070, Gm5177, Gm5523, Gm5643, Gm6402, Gm6981, Gm8580, Gnai2,
Gpc6, Gpi1, Gprc5a, Gxylt2, H2az1, Hbegf, Hk2, Hmga1b, Hmga2, Hnrnpa1, Hsp90aa1, Hspb6, Hspg2, Htra1, Ier3, Inhba, Ipo5, Ipo7, Iqgap1, Itga3, Itga6, Itgav, Jun, Kif23, Kpna3,
Lama5, Lce1g, Ldha, LHFP, Loxl2, Lrrc8c, Map1b, Mapk6, Mapkapk2, Me2, Mif, Mki67, Mm2pr, Mmd, Mmp10, Msn, Mt2, Myadm, Myh10, Myof, Ncam1, Ndrg2, Nes, Npm1, Nrcam,
Osr1, Otub1, Pabpn1, Park7, Pcdh18, Pdcd5, Pdgfa, Pdpn, Peak1, Pfkp, Pgam1, Pgk1, Pgm2l1, Pik3cb, Pitpna, Pkm, Plod2, Pmepa1, Ppp1r14b, Prdx6, Prelid2, Prpf8, Cap1, Psat1, Psmd8,
Ptgs2, Pvr, Rab6a, Rack1, Rcor2, Reep4, Rhoa, Rhob, Ro60, Rpl18, Rpl29, Rpl4, Rpl5, Rps16-ps2, Rps2, Rps3, Rps5, Rras, Scd1, Scd2, Septin9, Serinc2, Serpinb6b, Serpine1, Sf3b1,
Sh3kbp1, Siglecg, Sigmar1, Sinhcaf, Skil, Slc16a3, Slc2a1, Slc30a4, Slc44a2, Slc5a7, Slc6a6, Smad3, Smc2, Snord16a, Soat1, Stc1, Stip1, Tcim, Tcp1, Tead1, Tes, Tfrc, Tgm2, Timp3, Tinagl1,
Tjp1, Tlcd3a, Tm4sf1, Tmed7, Tmem176a, Tmem176b, Tnc, Tnfrsf23, Tnnt2, Tns3, Tpi1, Tpm1, Tpt1, Tram1, Tspan7, Ttyh3, Tuba4a, Tubb2b, Tubb6, Uck2, Ugdh, Vcl, Vdac1, Vldlr, Wdr1,
Wsb1, Ybx1, Ybx3, Ywhae, Zbtb38, Zdhhc2, Zswim6

Down-regulated or lower (343):
Igf2r, Col3a1, Slc50a1, Prl2c5, C1rb, Tgtp1, Sparcl1, Ifi205, Hspb8, Samd9l, Far1, Ugt1a10, Col6a3, Pdcd4, Erbin, Fam177a2, Herc6, Lipa, Ccl9, Sp100, Nova1, Gbp7, Cbr2, Ephx1, Ogn,
Prelp, Tap1, Rtp4, Pnpt1, Sqstm1, Tspan31, Loxl3, Cyb5r3, Adar, Slc5a3, Bicc1, Slfn8, Ifit2, H2-L, Arl14ep, Oas1b, Rgmb, Mmp2, Gvin-ps3, Washc3, Heg1, Ube2l6, Gria3, Dhx58, Fabp4,
Tnfrsf21, Lbp, Pdgfrb, Gvin1, Ngf, Myd88, Ccng1, Ifngr1, Ldah, Trim30d, Usp18, H2-T23, Ebf1, Trim12a, F3, Gm5424, H2-T22, Gm6710, C3, Pla1a, Gbp11, Susd6, Trp53inp1, Epha7, Ifi211,
Csprs, Iigp1b, Mgst1, Masp1, Hoxc6, Spp1, Casp8, Cyp1b1, Gvin-ps5, Pdgfra, Ssbp2, Gns, BC023105, Ifi203, Kctd12b, Zc2hc1a, Stat1, Prr16, Slc75a1, Lgals3bp, Fst, Aplp2, S100a4, Pten, Cd164,
Dcxr, Gbp3, Pik3r1, Sgpl1, Oas3, Tor1aip1, Sh3bgrl, Ascc3, H2-Q7, Gstm1, Cd80, Cyp2f2, Slc18b1, Aga, Tmem209, Cd47, Ly6e, Sema5a, Twsg1, Samhd1, Cd36, Thbs2, Sprr1a, Arl2bp, Pros1,
Saa3, Emc7, Vps25, Pltp, Cdkn1a, Xdh, Sgce, Plpp3, B2m, Fkbp9, Rsad2, Ogfr, Angpt1, Ghitm, Parp12, Dvl3, Casp7, Jpt2, Ifitm3, Il1rn, Apol9b, Gpx8, Rnf213, Cmtm3, Mmp19,
Rbpms, Gbp2, Lims1, H2-T25, Ereg, Shisa5, Elmod2, Hoxc9, AI607873, Zdhhc4, Irgm1, Eif1ad7, Lox, Col6a2, Cavin1, Iigp1c, Ly96, Cyb5a, Irf9, Slc43a3, Rnd3, Enpep, Aoc3, Mcm6, Cst3,
Ifi44, Oasl2, Ifi44l, Parp11, Zc3hav1, Gm7609, Vegfd, Fgf2, Emc2, Cd53, Apod, Mme, Psmb9, Serinc3, Pcsk6, Arsb, Atp6v0a1, Ccdc80, Osmr, Gdf15, Epdr1, Ifit1, Col6a1, Cxcl10, Gc,
Tgfbi, Mrps6, Gnaq, Cask, Psap, H2-K1, Eif2ak2, Slc38a2, Itfg1, Ccl5, Rnf114, H1f2, Sulf2, Sparc, Naaa, Acot2, Tmbim6, Ccl7, Psrc1, Gm6548, Dtx3l, Zfand2a, Prl2c3, Npc2, Ifi35,
Bgn, Ifih1, Pparg, Eda2r, Gata6, Ifi209, Mgp, Phf11d, Eeig2, Ly6a, Ifitm2, Parp14, Gclc, Phlda3, Adam9, Rspo2, Ptpn14, H2-T10, Hoxc8, Ly6c1, Lpl, Mdm2, Itih2, Stat2, Oas1a,
Il6st, Scrn3, Lcn2, Foxc1, Trim30a, Thbd, H2bc4, Itm2b, Aldh1a7, Pcna, Scand1, Galk2, Ehd2, Pcolce, Serpinb1a, Man2a1, Rigi, Csf1, Zbp1, Pcbd1, Npnt, Ptn, Fmr1, N4bp1, Ifit3,
Cldn15, Grina, Bst2, Oas2, Acadm, Helz2, Xaf1, Smarca2, Grn, Idh1, Gas1, Plod3, Slc3a2, Aspn, Fstl1, Tlr3, Ifi27, Cd93, Pgrmc1, Slc25a17, Agt, Serpinb9, Pcolce2, Slc66a3, Ak1,
Irgm2, Lgals9, Clec2d, Aebp1, Adgrf5, Pcdh19, S1pr3, Anxa8, Arhgdib, Gnao1, Ube2h, Tor3a, Lgals8, Cobll1, Dlg5, Sdc1, Sptlc2, Mpp1, Peg10, Fndc3a, Hp, Dap, Prkar1a, Snai2, Ptprj,
Cox18, Ifi27l2a, Ifit3b, Tapbp, Pam, Adamts5, Adamts1, Usp25, Irf7, Trafd1, Cpq, Ddr2, Selenop, Adam23, Txnip, Ctso, Laptm4a, Lrrc32

Set: Kmt2a KO mouse GSE24964 sample 3009
Study: GSE24964
